Gene list: Chlorhexidine (diacetate)_RKO
Species: Homo sapiens
Database: Harmonizome dataset Tahoe Therapeutics Tahoe 100M Perturbation Atlas
Description: Chlorhexidine (diacetate) perturbation in RKO cell line (Tahoe Therapeutics)
Set type: drug perturbation
Association: gene-drug perturbation associations by differential expression of gene following drug perturbation
Measurement: gene expression by RNA-seq

Increased expression (100):
- LAMB3 (laminin subunit beta 3)
- ZEB1 (zinc finger E-box binding homeobox 1)
- RPS12 (ribosomal protein S12)
- UBR5 (ubiquitin protein ligase E3 component n-recognin 5)
- CAPRIN2 (caprin family member 2)
- ASAP1 (ArfGAP with SH3 domain, ankyrin repeat and PH domain 1)
- RPL23 (ribosomal protein L23)
- STAT1 (signal transducer and activator of transcription 1)
- IGF2BP2 (insulin like growth factor 2 mRNA binding protein 2)
- SERPINE1 (serpin family E member 1)
- ZFAND3 (zinc finger AN1-type containing 3)
- HNRNPH1 (heterogeneous nuclear ribonucleoprotein H1)
- MYH9 (myosin heavy chain 9)
- HSPA8 (heat shock protein family A (Hsp70) member 8)
- ENO1 (enolase 1)
- NCKAP1 (NCK associated protein 1)
- FMNL2 (formin like 2)
- C2CD2 (C2 calcium dependent domain containing 2)
- PGK1 (phosphoglycerate kinase 1)
- RPL3 (ribosomal protein L3)
- ATP13A3 (ATPase 13A3)
- ITGB1 (integrin subunit beta 1)
- PUM2 (pumilio RNA binding family member 2)
- HNRNPA1 (heterogeneous nuclear ribonucleoprotein A1)
- DDX3X (DEAD-box helicase 3 X-linked)
- SFPQ (splicing factor proline and glutamine rich)
- TXNRD1 (thioredoxin reductase 1)
- ACTN1 (actinin alpha 1)
- NAV2 (neuron navigator 2)
- CDK17 (cyclin dependent kinase 17)
- RPL11 (ribosomal protein L11)
- RPL26 (ribosomal protein L26)
- MKI67 (marker of proliferation Ki-67)
- CORO1C (coronin 1C)
- NIPBL (NIPBL cohesin loading factor)
- UBE3A (ubiquitin protein ligase E3A)
- SPTAN1 (spectrin alpha, non-erythrocytic 1)
- APP (amyloid beta precursor protein)
- STK4 (serine/threonine kinase 4)
- ERO1A (endoplasmic reticulum oxidoreductase 1 alpha)
- EEF1A1 (eukaryotic translation elongation factor 1 alpha 1)
- UPP1 (uridine phosphorylase 1)
- CCNY (cyclin Y)
- ARHGAP22 (Rho GTPase activating protein 22)
- RPL35A (ribosomal protein L35a)
- NFKBIZ (NFKB inhibitor zeta)
- PRRC2C (proline rich coiled-coil 2C)
- CAMTA1 (calmodulin binding transcription activator 1)
- SMURF2 (SMAD specific E3 ubiquitin protein ligase 2)
- NR6A1 (nuclear receptor subfamily 6 group A member 1)
- SPRED1 (sprouty related EVH1 domain containing 1)
- XRN2 (5'-3' exoribonuclease 2)
- DIP2C (DIP2 acetate--CoA ligase C (putative))
- KMT2C (lysine methyltransferase 2C)
- PPP6R3 (protein phosphatase 6 regulatory subunit 3)
- KDM3A (lysine demethylase 3A)
- OGA (O-GlcNAcase)
- KLC1 (kinesin light chain 1)
- PSMD2 (proteasome 26S subunit ubiquitin receptor, non-ATPase 2)
- RPS3 (ribosomal protein S3)
- RBM33 (RNA binding motif protein 33)
- USP9X (ubiquitin specific peptidase 9 X-linked)
- NFAT5 (nuclear factor of activated T cells 5)
- DSCAM (DS cell adhesion molecule)
- RBM26 (RNA binding motif protein 26)
- CCND2 (cyclin D2)
- TMSB10 (thymosin beta 10)
- KDM5C (lysine demethylase 5C)
- PRKDC (protein kinase, DNA-activated, catalytic subunit)
- YTHDC1 (YTH N6-methyladenosine RNA binding protein C1)
- STX3 (syntaxin 3)
- RBFOX2 (RNA binding fox-1 homolog 2)
- NSUN2 (NOP2/Sun RNA methyltransferase 2)
- SMURF1 (SMAD specific E3 ubiquitin protein ligase 1)
- TRIO (trio Rho guanine nucleotide exchange factor)
- PLAUR (plasminogen activator, urokinase receptor)
- GSE1 (Gse1 coiled-coil protein)
- RASA2 (RAS p21 protein activator 2)
- PHC2 (polyhomeotic homolog 2)
- NUP58 (nucleoporin 58)
- EFR3A (EFR3 homolog A)
- HNRNPA2B1 (heterogeneous nuclear ribonucleoprotein A2/B1)
- YEATS2 (YEATS domain containing 2)
- CALR (calreticulin)
- FLNB (filamin B)
- NAMPT (nicotinamide phosphoribosyltransferase)
- SPTBN1 (spectrin beta, non-erythrocytic 1)
- TOMM34 (translocase of outer mitochondrial membrane 34)
- BTAF1 (B-TFIID TATA-box binding protein associated factor 1)
- ANKRD11 (ankyrin repeat domain 11)
- BIRC2 (baculoviral IAP repeat containing 2)
- SBF2 (SET binding factor 2)
- ELL2 (elongation factor for RNA polymerase II 2)
- ENTPD7 (ectonucleoside triphosphate diphosphohydrolase 7)
- TEX10 (testis expressed 10)
- ITPR3 (inositol 1,4,5-trisphosphate receptor type 3)
- PTPN1 (protein tyrosine phosphatase non-receptor type 1)
- EHBP1L1 (EH domain binding protein 1 like 1)
- SHANK1 (SH3 and multiple ankyrin repeat domains 1)
- SYNCRIP (synaptotagmin binding cytoplasmic RNA interacting protein)

Decreased expression (100):
- PABPC1 (poly(A) binding protein cytoplasmic 1)
- SEMA3A (semaphorin 3A)
- HDAC9 (histone deacetylase 9)
- ZNF438 (zinc finger protein 438)
- RPS6 (ribosomal protein S6)
- GAPDH (glyceraldehyde-3-phosphate dehydrogenase)
- POTEF (POTE ankyrin domain family member F)
- ACTG1 (actin gamma 1)
- IARS1 (isoleucyl-tRNA synthetase 1)
- HSPD1 (heat shock protein family D (Hsp60) member 1)
- HSP90B1 (heat shock protein 90 beta family member 1)
- NAV3 (neuron navigator 3)
- NABP1 (nucleic acid binding protein 1)
- PBX3 (PBX homeobox 3)
- HSPA5 (heat shock protein family A (Hsp70) member 5)
- JMJD1C (jumonji domain containing 1C)
- RPL8 (ribosomal protein L8)
- ADAMTS6 (ADAM metallopeptidase with thrombospondin type 1 motif 6)
- MTDH (metadherin)
- FRMD6 (FERM domain containing 6)
- SLC38A2 (solute carrier family 38 member 2)
- ZBTB20 (zinc finger and BTB domain containing 20)
- ALCAM (activated leukocyte cell adhesion molecule)
- PDIA3 (protein disulfide isomerase family A member 3)
- EXT1 (exostosin glycosyltransferase 1)
- RPL28 (ribosomal protein L28)
- PCNX4 (pecanex 4)
- SUPT3H (SPT3 homolog, SAGA and STAGA complex component)
- RPLP0 (ribosomal protein lateral stalk subunit P0)
- P4HB (prolyl 4-hydroxylase subunit beta)
- PHLDA1 (pleckstrin homology like domain family A member 1)
- HERC4 (HECT and RLD domain containing E3 ubiquitin protein ligase 4)
- MMAB (metabolism of cobalamin associated B)
- MAPKAP1 (MAPK associated protein 1)
- MAP1LC3B (microtubule associated protein 1 light chain 3 beta)
- HSP90AB1 (heat shock protein 90 alpha family class B member 1)
- RPLP2 (ribosomal protein lateral stalk subunit P2)
- LDHB (lactate dehydrogenase B)
- RBPJ (recombination signal binding protein for immunoglobulin kappa J region)
- PKM (pyruvate kinase M1/2)
- ZSWIM6 (zinc finger SWIM-type containing 6)
- TPM4 (tropomyosin 4)
- CALU (calumenin)
- DLC1 (DLC1 Rho GTPase activating protein)
- RPS16 (ribosomal protein S16)
- RPS24 (ribosomal protein S24)
- RPS25 (ribosomal protein S25)
- RPS29 (ribosomal protein S29)
- KRR1 (KRR1 small subunit processome component)
- FAF1 (Fas associated factor 1)
- EIF4G3 (eukaryotic translation initiation factor 4 gamma 3)
- GBE1 (1,4-alpha-glucan branching enzyme 1)
- MTHFD1L (methylenetetrahydrofolate dehydrogenase (NADP+ dependent) 1 like)
- BNC2 (basonuclin zinc finger protein 2)
- UAP1 (UDP-N-acetylglucosamine pyrophosphorylase 1)
- DEK (DEK proto-oncogene)
- TRAM1 (translocation associated membrane protein 1)
- ATP5F1B (ATP synthase F1 subunit beta)
- RPL21 (ribosomal protein L21)
- PPIB (peptidylprolyl isomerase B)
- RPS11 (ribosomal protein S11)
- RPS23 (ribosomal protein S23)
- RAB3IP (RAB3A interacting protein)
- RPL14 (ribosomal protein L14)
- RRBP1 (ribosome binding protein 1)
- RPS5 (ribosomal protein S5)
- KHDRBS1 (KH RNA binding domain containing, signal transduction associated 1)
- RPLP1 (ribosomal protein lateral stalk subunit P1)
- CREB5 (cAMP responsive element binding protein 5)
- BLZF1 (basic leucine zipper nuclear factor 1)
- LOC112694756 (uncharaterized LOC112694756)
- RPL27A (ribosomal protein L27a)
- AKAP9 (A-kinase anchoring protein 9)
- EIF1 (eukaryotic translation initiation factor 1)
- MCTP1 (multiple C2 and transmembrane domain containing 1)
- ZBTB38 (zinc finger and BTB domain containing 38)
- SP100 (SP100 nuclear body protein)
- RPS20 (ribosomal protein S20)
- PHF3 (PHD finger protein 3)
- FRMD4A (FERM domain containing 4A)
- GART (phosphoribosylglycinamide formyltransferase, phosphoribosylglycinamide synthetase, phosphoribosylaminoimidazole synthetase)
- TUBA1B (tubulin alpha 1b)
- CHCHD2 (coiled-coil-helix-coiled-coil-helix domain containing 2)
- GNAS (GNAS complex locus)
- WNT2B (Wnt family member 2B)
- HSP90AA1 (heat shock protein 90 alpha family class A member 1)
- RPS15 (ribosomal protein S15)
- HNRNPC (heterogeneous nuclear ribonucleoprotein C)
- RAP1B (RAP1B, member of RAS oncogene family)
- IRF2BP2 (interferon regulatory factor 2 binding protein 2)
- PKP4 (plakophilin 4)
- TMBIM6 (transmembrane BAX inhibitor motif containing 6)
- ATM (ATM serine/threonine kinase)
- EGR1 (early growth response 1)
- CCT8 (chaperonin containing TCP1 subunit 8)
- REV3L (REV3 like, DNA directed polymerase zeta catalytic subunit)
- DNAJA1 (DnaJ heat shock protein family (Hsp40) member A1)
- CANX (calnexin)
- RPL7A (ribosomal protein L7a)
- SEC31A (SEC31 homolog A, COPII component)
